HADHA
Homo sapiens, Harmonizome dataset LINCS L1000 CMAP CRISPR Knockout Consensus Signatures

hydroxyacyl-CoA dehydrogenase/3-ketoacyl-CoA thiolase/enoyl-CoA hydratase (trifunctional protein), alpha subunit. This gene encodes the alpha subunit of the mitochondrial trifunctional protein, which catalyzes the last three steps of mitochondrial beta-oxidation of long chain fatty acids. The mitochondrial membrane-bound heterocomplex is composed of four alpha and four beta subunits, with the alpha subunit catalyzing the 3-hydroxyacyl-CoA dehydrogenase and enoyl-CoA hydratase activities. Mutations in this gene result in trifunctional protein deficiency or LCHAD deficiency. The genes of the alpha and beta subunits of the mitochondrial trifunctional protein are located adjacent to each other in the human genome in a head-to-head orientation. [provided by RefSeq, Jul 2008] (NCBI Entrez Gene Database, 3030)

Link: https://ncbi.nlm.nih.gov/gene/3030
Set type: gene perturbation
Association: gene-gene associations by differential expression of gene A following perturbation of gene B
Measurement: gene expression by L1000 assay

Increased expression (250):
PCNA RPS4Y1 STK10 GJA1 ACTA2 S100P GPX2 RPS5 ADD3 KRT23 RARRES1 GPM6B LXN SLC44A4 ELF3 GPX1 GSTA4 CKS2 IFITM1 AKR1C3 SERPINB6 DACH1 NEDD9 IFI44 CYBA
IFI6 NXT1 FXYD3 MLF1 AOC1 NSL1 DSP PAMR1 TMEM14B BPHL SNHG32 CCDC85B CFLAR ENC1 PTN NME5 HMGN4 TXNDC9 PSMB8 SFRP4 NEBL LSM2 PTPRN2 STEAP1 MKKS
MSMB HIGD1A EPCAM GGPS1 IL17RB DCN ECI2 KRT19 TIMM9 MUC5AC RGS10 SNRPB ARID4A IFI27 ANXA6 GUK1 GYPC MDK EFNB2 NDUFA8 LPAR6 WASHC3 SNAP25 PCYOX1L PSMB9
PEX2 CSRP3 ICAM2 SPON1 ZNF443 EIF5A SPARC ARPC5 RPS14P3 APOBEC3G PSMD10 TMEM230 SKIC8 FAM107A DLK1 EYA2 TDP2 C2CD5 ID1 XIC CD52 HOPX MMD SELENOW DCTPP1
CRNKL1 GSTO1 GMDS GINS1 BDH2 MGP MEIS1 NPIPB3 TXNIP TCEAL1 PIP5K1B WIF1 H2AC25 SERPINE2 PTTG1 MOXD1 TMEM14A BIRC2 POLE3 SIRT5 IFT52 CEMIP CETN2 ADIRF TSPAN13
NUP37 POP4 TUBA1A MPC2 PRDX4 CTSK RPP40 COLEC12 MME RGCC MRPS16 SPINT2 RLIG1 OAS1 TRIAP1 CDC42EP3 RNASEH2A HOOK2 ITGAE GRAMD1C CFI ALDH1A3 RFK DHRS7 TSPAN1
C1orf54 MAGEH1 FKBP1B SLC15A2 LY86 DRC9 POLB TMEM38B APOO THY1 NTS AKAP12 DKK3 KRT5 PPP2R3C EIF4E2 PRKACB BAMBI FEZ1 NUDT11 PER2 NDUFB5 CDC42 AMZ2 ISG15
NR1D2 PSMA6 COA1 ASRGL1 IFI44L PSMG2 OXSM HERC5 ARF5 THYN1 IL33 SNX17 PPA2 LAPTM5 IFITM2 PTGIS KLF10 HILPDA SNX6 IFIT1 CRIPT MAPKAPK5-AS1 IFI35 UROS RPA3
RPIA CD58 NDUFB7 CD59 ASH2L KRT20 DDX60 DLD HPF1 MMP7 RPL29 TFPI LIPT1 STON1 MUC16 EAF2 ATP5F1C NANS ENTPD6 ATP6V1F CCK TYMS ACOT8 PRKAG1 MXRA7
ECM1 MRPS18A PRPF4 COPS4 S100A13 RGS4 PLA2G2A NKX3-1 BCHE OAS2 PRKD1 ARL3 ZNHIT3 SAT1 SNRPB2 DYNLL1 ERAP2 CXCL10 NCALD PROM1 LTF KRCC1 OGN PLGRKT SCRG1

Decreased expression (246):
HSPA1A, S100A8, HADHA, MAN2A1, PEG10, PPL, ADAM10, SLC25A13, RTN4, GAL, DDX21, AQP3, SUPV3L1, MAGEA3, KTN1, HK2, RBMS1, CXCL9, RAPGEF5, RNPS1, SLCO3A1, CD55, OBSL1, RFX5, CBS,
TFPI2, DHRS2, ZNF281, GAB2, DPP8, TAX1BP1, KIF14, CUX1, ITGA6, S100A12, S100A9, LRP8, STAT6, NOTCH2, SMARCC2, FNDC3B, SELENBP1, SEC62, STC1, GNAS, PXDN, BRD4, NAV2, CLPX, AIM2,
USP47, EIF5B, CADM1, FRS2, CAB39, TCTA, PTPRK, ZNF512B, SPEN, LRRFIP1, LIMCH1, DNAJA3, KPNB1, SC5D, MAGEA12, NDC1, HSD17B6, ESYT1, PRRC2C, ALCAM, PHIP, FADS1, ZBTB16, ARID1A, POU2AF1,
KIF5B, AHCYL1, NCOR2, INSR, TNFRSF1A, AP3D1, HSPB8, GALNT2, AHNAK, COBLL1, SLC7A11, TGFBR3, EIF4G1, MGRN1, CA12, HACD3, LPP, NIT1, EPB41L4B, FZD2, DNMT1, SLC35D1, NCOA3, PON3, MARCHF6,
KMT2A, LSM5, ZBTB35, DDX3X, ATAD2, GNA11, UBE4A, ZNF395, STEAP3, WNK1, KRT18, ANGPTL4, NOTCH2NLA, ARHGAP17, SEZ6L2, NBPF10, MAGEA1, HMGN3, RBPMS, KPNA6, IL7R, EMP2, SCARB2, SLTM, ZNF580,
MYH9, UCP2, MACF1, HOXC10, CYP27B1, ACTN4, SPR, NIBAN1, SLC29A1, UBXN7, SLC39A6, USP9X, GSPT1, FKBP4, RREB1, C4BPB, DDR2, SERPING1, L1CAM, RASA4, CHD7, MORC2, SLC38A1, SHTN1, IL32,
TASOR2, RHOBTB3, NID1, CEBPB, ANXA1, SOWAHC, PIAS1, FAM13A, PXN, GSE1, SPRR1B, SF3A2, CAV1, SRRM2, BEX3, LSS, SOX11, NBN, CTSZ, PTK2, SLC7A5, KEAP1, ARHGEF40, TNPO3, CENPE,
OS9, AMOTL2, NFIC, NPC1, MTUS1, IGF2BP3, HPN, ADCY9, PPP4R3A, EIF6, LEF1, CCNA2, ST3GAL1, PICALM, SENP6, KCNJ15, TMEM158, IRAK1, EXOC5, GATAD2A, NKX2-1, MID1IP1, MDFIC, SPRR2B, MYO1B,
PLP2, THOC2, ACSL1, CITED2, SRRM1, TMEM43, CRISP3, SHOX2, SASH1, MAP4K4, VCL, MAFB, CES3, TMOD3, CELF1, MAGEA4, RGS16, CHD9, AFF1, SLC43A3, GADD45A, CRYBG1, FOXJ3, SPAG9, NIPBL,
RBM26, DENND5A, TACSTD2, ZMYM2, PDPK1, CPM, IGF2R, IRS1, SLC19A1, SLC4A2, TGFBI, GYG2, GTF2I, NUMA1, PFAS, IVD, STAG2, DAAM2, SLC1A3, PFKP, CREBZF
